# linc1312 experiment 66

Organism: Mus musculus
Source: LncRNA2Target, expression changes after lncRNA knockdown or overexpression

Genes that go up (4):
- Ifi207 (interferon activated gene 207)
- Macroh2a2 (macroH2A.2 histone)
- Crispld1 (cysteine-rich secretory protein LCCL domain containing 1)
- Gsdma (gasdermin A)
